Gene list: Non-Catalytic Tet3 Open Enhances GSE94688 1
Species: Mus musculus
Database: Enrichr library RNAseq Automatic GEO Signatures Mouse
Study: GSE94688
Set type: genes differentially expressed between conditions of a GEO RNA-seq study

Up-regulated or higher (250):
1700024B05Rik 2210409E12Rik A430033K04Rik A730049H05Rik Aass Abcb1a Abracl AC163611.1 Acsbg3 Adcy2 Adgrg6 Adh7 AF067061 Aire Ak1 Ak4 Aldh1a3 Alyreffm13 Alyreffm14 Alyreffm16 Alyreffm2 Alyreffm5 Amt Anxa1 Anxa2
Anxa6 Aoah Arhgdib Arhgef26 Arhgef38 Arl14epl Ass1 Atg4a Atp5me Atp6v1a Atp9a Atxn7l3b BB287469 Bmi1 Cd320 Cd84 Cdc42ep3 Cdhr18 Chchd3 Chtf18 Ciao2a Cidea Ckmt1 Clpb Cox6b1
Cps1 Creb3 Creld2 D1Pas1 Ddr2 Dnajb14 Dnajc15 Ebp Ehd4 Eif1ad10 Eif1ad13 Eif1ad3 Eif1ad6 Eif1ad7 Eif1ad8 Emc2 Epha4 Etfb Etnk2 Evi5l Fbp2 Fbxo15 Fbxw9 Fkbpl Folr1
Foxred1 G430049J08Rik Galnt6 Gatb Gatd3a Gcdh Gcsh Gimap9 Gm10146 Gm10297 Gm11800 Gm11839 Gm11841 Gm12696 Gm12790 Gm13034 Gm13135 Gm13136 Gm13228 Gm13231 Gm14288 Gm14300 Gm14406 GM20678 Gm20768
GM21293 Gm28439 Gm28685 Gm4724 Gm4782 Gm525 Gm5989 Gm6189 Gm8701 Gm8723 Gm9165 Gm9732 Gmppb Gna15 Gpx4 Grpel1 Gss Gsta3 Haus7 Hectd3 Hecw2 Hormad1 Htra1 Hus1b Idh1
Idh2 Katnb1 Lactb Lix1 Lmo7 Lpar1 Lrpap1 Lurap1l Magea4 Maged2 Mcee Med21 Meis2 Mex3b Mfge8 Mfsd12 Mgmt Micos13 Mitf Mme Mmrn2 Mocs3 Morc1 Mpc1 Mpv17l
Mrpl46 Mtmr1 Mxd4 Myl6 Mylpf Nat1 Ndufb6 Nfu1 Nhej1 Nlrp4f Nrbp1 Oat Ostf1 Oxct1 Pafah2 Papss1 Pcx Pdcd6 Pde4dip Pet100 Pfkp Pgm2 Pkd1l2 Pkhd1 Plin5
Pramel30 Pramel6 Pramel7 Prex2 Prmt6 Psmb6 Psmg4 Ptdss1 Rabac1 Rbpj-ps3 Reg2 Rmdn2 RP24-351P7.8 RP24-77E13.4 Rpl10l Rpl39l Rundc3b Ryr3 Sccpdh Sec61b Serpina3m Sf3b5 Slc25a20 Slc5a1 Smarca5-ps
Smc1b Smtnl1 Snrpd2 Snx1 Sord Spink1 Spint1 Ssr4 Steep1 Stk31 STRA13 Suclg1 Sult4a1 Sult6b1 Tcstv2b Tcstv2c Tet3 Tex19.1 Tm2d2 Tmsb15b1 Tmsb4x Tnfrsf12a Tpk1 Trim12a Trpm2
Tubb2b Uba1y Upp1 Uqcr11 Ushbp1 Vim Wbp1 Wnt5b Xlr3b Xlr3c Yif1a Yipf2 Zfp28 Zfp59 Zfp607b Zfp78 Zfp977 Zfy1 Zfyve19 Zhx1 Zscan4a Zscan4c Zscan4d Zscan4f Zwint

Down-regulated or lower (250):
Abca2, Abcc4, Abr, Adam19, Adam23, Aff3, Aim2, Ajm1, Akap12, Aldh3a1, Amigo2, Ank, Anp32b, Anpep, Anxa11, Aqp5, Arhgap9, Arid1a, Arid1b, Arid2, Arid3b, Atp10a, Atp1a3, Atp6-ps, Atp6v0c,
Atp6v0c-ps2, AW551984, B4galt1, Bag3, Bahcc1, Bak1, Bdh2, Bmp6, Carm1, Casz1, Ccdc107, Ccdc40, Ccnd1, Ccnd2, Cd79a, Cdk2ap1, Cdkn1c, Cecr2, Chd7, Chst10, Clip3, Cln5, Creb5, Csnk1g3, Ctsa,
D630045J12Rik, D7Ertd443e, Dctn6, Dll3, Dna2, Doc2a, Dock3, Drosha, Dtx3l, Efna2, Elavl3, Elmo1, Elovl4, Enpp3, F2r, Fads1, Fam167a, Fam171b, Fbxl16, Fgd5, Fhip2a, Fkbp10, Fnbp4, Foxo1, Foxp1,
Foxred2, Fzd7, Gdpd1, Gfpt2, Gfra1, Gigyf1, Gli1, Gm10052, Gm10288, Gm128, Gm13237, Gm13841, Gm20605, Gm28438, Gm28661, Gm29216, Gm4459, Gm5641, Gm8210, Gnpda1, Gnptab, Grb7, Grina, H1f10, H1f4,
H2ac25, H2bc15, H2bc24, H2bc26, H2bc27, H2bc9, H3c11, H3c13, H3c15, H3c2, H3c4, H3f4, H4c4, Hapln4, Hipk2, HIST1H2AP, Hmga1, Hmgn5, Hnrnph3, Hnrnpm, Ide, Idua, Ina, Iqgap2, Kcnj3,
Kif21b, Kif26a, Larp1, Ldlrad3, Lin28b, Lingo3, Llgl1, Lrp5, Lyar, Mafg, Map7d3, Mapk3, Marcksl1, Med1, Med14, Meioc, Mest, Mex3d, Mrc2, Msl1, Msn, mt-Atp6, mt-Atp8, mt-Co2, mt-Cytb,
mt-Nd1, mt-Nd2, mt-Nd4, mt-Nd4l, mt-Nd5, mt-Nd6, Mta1, Myrf, Naf1, Ncan, Neurod1, Nexn, Nfe2l2, Nkain1, Nlgn3, Nr1d1, Nrbp2, Nsrp1, Nucleolin, Oasl2, Palm, Pard6b, Parp14, Parp9, Patl2,
Phlda2, Pipox, Pitrm1, Pklr, Pltp, Plvap, Pml, Pnn, Pou3f1, Ppif, Ppm1n, Prickle1, Prkce, Prpf38b, Ptch1, Ptges3-ps, Ptpn12, Ptprs, Pwwp2a, Pxn, Qser1, Rac1, Rad50, Rai14, Rbbp6,
Rbm25, Rbpms, Rbpms2, Rem2, Rnf44, Rprd2, Sall1, Satb1, Scn1a, Selenop, Sf3a2, Sf3b4, Sfrp2, Shfl, Six1, Ski, Slain1, Slc38a1, Slc38a2, Slc68a1, Smarcd1, Socs2, Sox4, Spats2, Spock2,
Srrm1, Srrm2, Stac2, Syngr3, Syt11, Taf4b, Tbc1d9, Tcf7, Tfdp1, Tmem131, Tnfrsf1b, Tob1, Txnip, Uaca, Ubap2, Ube2g1, Usp44, Utf1, Vash2, Wbp2, Zfp266, Zfp280c, Zfp385a, Zfp609, Zfp652
